# BRD-K56653679_-666_MCF7_24.0_h_10.0_um

Organism: Homo sapiens
Source: Harmonizome dataset LINCS L1000 CMAP Signatures of Differentially Expressed Genes for Small Molecules
Set type: small molecule perturbation
Association: gene-small molecule associations by differential expression of gene following small molecule perturbation
Measurement: gene expression by L1000 assay

Increased expression (149):
SAT1 HSPA1A CDKN1A COL11A1 CD163 COTL1 ID2 PDGFRA FOS DCX TMSB15A DNAJB4 SERPING1 1060P11.3 IGKC KLF4 UPF3A IGHM GADD45A BCHE DNAJC2 SAP18 IGKV4-1 FOSL1 WT1
DZIP1 EIF5 HSPH1 TSPYL2 IFRD1 SERPINA1 HNRNPD C1QB DAB2 CTAG2 AKAP8 MUC5B CXCL8 BGN XIST MIR22HG ECM1 MGLL SIK1 ODC1 ALDH5A1 CLDN10 RCN3 IFI30 PLAGL1
SERPINF1 CLPX SCG5 DLX2 GABARAPL1 RGS2 PDLIM1 DDIT4 EPCAM HMGCS1 MT1F DNAJB1 CCL18 RABGGTB SERPINB1 FOXD1 CPE PCM1 ASNS PTPRN2 HSPA6 MAFF HNRNPH3 DOK5 LRRC15
KLF10 RANBP9 H2BC8 PLIN2 PLCB4 CEACAM7 FXR1 ZNF423 BTG3 ANKRD10 NOL7 IGLV2-23 RAB21 TAX1BP1 PPP1R15A PHLDA1 TEX10 TCERG1 FTH1 RGS1 NR4A2 MSX1 DNAJA1 PERP RIOK3
GADD45B APPBP2 LOC100505650 IER5 COL1A2 ARL4C TXNL4B CLIC5 WSB1 CEACAM5 COMP PCDH17 TERF2IP IGFBP7 FIP1L1 H3-3B INSM1 PMAIP1 FKBP11 FOSB DNAJB9 HMOX1 ARC NNMT CAV1
JUNB JMJD6 MPP1 IGHD LCN2 PCSK1 SMIM7 HERPUD1 S100A10 NAP1L1 CACYBP ADA2 COL6A2 DUSP2 ABCC4 ATF3 GNAS SRGN ME1 IGKV1-5 CHORDC1 DDIT3 AXL DUSP1

Decreased expression (125):
- ABHD2 (abhydrolase domain containing 2, acylglycerol lipase)
- ABLIM1 (actin binding LIM protein 1)
- ACSL1 (acyl-CoA synthetase long chain family member 1)
- AHNAK (AHNAK nucleoprotein)
- APMAP (adipocyte plasma membrane associated protein)
- ARL6IP5 (ARF like GTPase 6 interacting protein 5)
- ASB13 (ankyrin repeat and SOCS box containing 13)
- AUTS2 (activator of transcription and developmental regulator AUTS2)
- B3GNT1
- BAMBI (BMP and activin membrane bound inhibitor)
- BCL2A1 (BCL2 related protein A1)
- BCR (BCR activator of RhoGEF and GTPase)
- BDH1 (3-hydroxybutyrate dehydrogenase 1)
- BST2 (bone marrow stromal cell antigen 2)
- C11orf21 (chromosome 11 open reading frame 21)
- CA12 (carbonic anhydrase 12)
- CANT1 (calcium activated nucleotidase 1)
- CD24 (CD24 molecule)
- CD59 (CD59 molecule (CD59 blood group))
- CDC42 (cell division cycle 42)
- CDC42EP3 (CDC42 effector protein 3)
- CDK19 (cyclin dependent kinase 19)
- CMTM6 (CKLF like MARVEL transmembrane domain containing 6)
- CPNE3 (copine 3)
- CTSH (cathepsin H)
- CYB5A (cytochrome b5 type A)
- DDX3Y (DEAD-box helicase 3 Y-linked)
- DHCR24 (24-dehydrocholesterol reductase)
- EFR3A (EFR3 homolog A)
- EFS (embryonal Fyn-associated substrate)
- ERBB2 (erb-b2 receptor tyrosine kinase 2)
- EXOSC4 (exosome component 4)
- FASN (fatty acid synthase)
- FLNB (filamin B)
- FOXO3 (forkhead box O3)
- FZD7 (frizzled class receptor 7)
- G3BP1 (G3BP stress granule assembly factor 1)
- GALNT7 (polypeptide N-acetylgalactosaminyltransferase 7)
- GATA3 (GATA binding protein 3)
- HOXC6 (homeobox C6)
- HSPG2 (heparan sulfate proteoglycan 2)
- ICMT (isoprenylcysteine carboxyl methyltransferase)
- IGF1R (insulin like growth factor 1 receptor)
- IL1RN (interleukin 1 receptor antagonist)
- IMP3 (IMP U3 small nucleolar ribonucleoprotein 3)
- ITPR1 (inositol 1,4,5-trisphosphate receptor type 1)
- KANK1 (KN motif and ankyrin repeat domains 1)
- KDM4B (lysine demethylase 4B)
- KDM5D (lysine demethylase 5D)
- LTBP3 (latent transforming growth factor beta binding protein 3)
- MAT2B (methionine adenosyltransferase 2 non-catalytic beta subunit)
- MEGF9 (multiple EGF like domains 9)
- MGP (matrix Gla protein)
- MINDY1 (MINDY lysine 48 deubiquitinase 1)
- MLEC (malectin)
- MME (membrane metalloendopeptidase)
- MREG (melanoregulin)
- MRPS12 (mitochondrial ribosomal protein S12)
- MRTFB (myocardin related transcription factor B)
- MSL1 (MSL complex subunit 1)
- MSRB2 (methionine sulfoxide reductase B2)
- NAV2 (neuron navigator 2)
- NCOA3 (nuclear receptor coactivator 3)
- NFIB (nuclear factor I B)
- NFKBIA (NFKB inhibitor alpha)
- NHERF1 (NHERF family PDZ scaffold protein 1)
- NME3 (NME/NM23 nucleoside diphosphate kinase 3)
- NPTN (neuroplastin)
- NPY1R (neuropeptide Y receptor Y1)
- NREP (neuronal regeneration related protein)
- NRIP1 (nuclear receptor interacting protein 1)
- NUCKS1 (nuclear casein kinase and cyclin dependent kinase substrate 1)
- NUP210 (nucleoporin 210)
- OSBPL8 (oxysterol binding protein like 8)
- OXLD1 (oxidoreductase like domain containing 1)
- OXTR (oxytocin receptor)
- PAN2 (poly(A) specific ribonuclease subunit PAN2)
- PCBP2 (poly(rC) binding protein 2)
- PCYOX1L (prenylcysteine oxidase 1 like)
- PDLIM4 (PDZ and LIM domain 4)
- PIK3C2B (phosphatidylinositol-4-phosphate 3-kinase catalytic subunit type 2 beta)
- PIK3R1 (phosphoinositide-3-kinase regulatory subunit 1)
- PLIN1 (perilipin 1)
- POLR3K (RNA polymerase III subunit K)
- POP4 (POP4 ribonuclease P/MRP subunit)
- PRKAR2B (protein kinase cAMP-dependent type II regulatory subunit beta)
- PRKCD (protein kinase C delta)
- PRSS23 (serine protease 23)
- RBBP4 (RB binding protein 4, chromatin remodeling factor)
- RERE (arginine-glutamic acid dipeptide repeats)
- RHOQ (ras homolog family member Q)
- RPS4Y1 (ribosomal protein S4 Y-linked 1)
- RPS6KA1 (ribosomal protein S6 kinase A1)
- RXRA (retinoid X receptor alpha)
- SCD (stearoyl-CoA desaturase)
- SCP2 (sterol carrier protein 2)
- SELENOT (selenoprotein T)
- SEPHS1 (selenophosphate synthetase 1)
- SET (SET nuclear proto-oncogene)
- SLC35E2B (solute carrier family 35 member E2B)
- SMAD3 (SMAD family member 3)
- SNN (stannin)
- SORL1 (sortilin related receptor 1)
- SOX4 (SRY-box transcription factor 4)
- SREBF1 (sterol regulatory element binding transcription factor 1)
- SRPX (sushi repeat containing protein X-linked)
- SRRM2 (serine/arginine repetitive matrix 2)
- SUV39H1 (SUV39H1 histone lysine methyltransferase)
- SVIL (supervillin)
- SYNM (synemin)
- TACSTD2 (tumor associated calcium signal transducer 2)
- TBC1D9 (TBC1 domain family member 9)
- TFAP2B (transcription factor AP-2 beta)
- TFPI (tissue factor pathway inhibitor)
- TMEM164 (transmembrane protein 164)
- TMEM43 (transmembrane protein 43)
- TMT1A (thiol methyltransferase 1A)
- TNC (tenascin C)
- TSKU (tsukushi, small leucine rich proteoglycan)
- TSPAN6 (tetraspanin 6)
- VGLL4 (vestigial like family member 4)
- WFDC2 (WAP four-disulfide core domain 2)
- YWHAB (tyrosine 3-monooxygenase/tryptophan 5-monooxygenase activation protein beta)
- ZBTB16 (zinc finger and BTB domain containing 16)
- ZNF652 (zinc finger protein 652)
